MGS1166 Murine Pax3GFP age6wk primary myoblast 3days ex vivo v freshly isolated GSE15155
Mus musculus, Enrichr library SysMyo Muscle Gene Sets

Study: GSE15155
Set type: genes differentially expressed in disease samples or models against controls
Resource: http://sys-myo.rhcloud.com/

Down-regulated or lower (198):
Abat, Abca8a, Abca8b, Abcc9, Abi3bp, Acadsb, Adamts15, Adamts5, Adamts1, Adamtsl4, Adcy2, Adgrf5, Adh1, Aldh1a1, Aldh6a1, Apoe, Apold1, Ar, Arrb1, Atf3, Atp1a2, Bhlhe40, Bicc1, Blnk, Bmp2, Bmp4,
Btg1, Btg2, C1ra, C3, Calcr, Card10, Casp12, Cav1, Cavin2, Cd302, Cd34, Cebpd, Cfh, Chodl, Chrdl2, Cilp, Ckm, Ckmt2, Cltb, Clu, Col6a1, Col6a2, Colec12, Cp, Cpeb1,
Cpq, Csf2rb2, Ctla2a, Cxcl1, Cyp2d22, Dag1, Dock9, Dpt, Dtx4, Dusp1, Edn3, Efemp1, Efs, Egr2, Enpp2, Epas1, Ephx1, Esr1, Fabp4, Fcgrt, Fgl2, Fhl1, Fkbp7, Fos, Fosb,
Foxred2, Frem1, Fxyd6, Fzd4, Gab1, Gas1, Gbp2, Gbp7, Glul, Gm13889, Gm15635, Gprasp2, Gpx3, Gsn, Gstt1, Heyl, Hspa1a, Hspa1b, Htra1, Htra3, Ier2, Ifi27, Ifih1, Iigp1, Il6,
Ints6l, Iqgap2, Irf1, Irgm1, Itgb5, Itih5, Itm2a, Itm2b, Jun, Junb, Kat2b, Klf4, Klf9, Lama2, Lin7a, Lmcd1, Lmo2, Loxl2, Lpin1, Lpl, Ltbp4, Ly6a, Maff, Mal, Maob,
Medag, Mgst1, Mmp2, Mrln, Ms4a4d, Msc, Mt2, Myot, Ncald, Ndrg2, Nfkbiz, Niban1, Nr3c2, Nr4a1, Nrep, Ntf3, Parp9, Pde1c, Pde4b, Pgm5, Plat, Plekhb1, Plpp3, Pnrc1, Ppp1r14a,
Prelp, Prkcq, Ptprz1, Pxdc1, Pmp22, Rcan1, Rcn3, Reck, Rgcc, Rgs2, Rgs5, Rhoj, Rnf122, Zfp36, S1pr3, Samd9l, Scara3, Cd36, Selenop, Serping1, Sesn1, Slc10a6, Smarca2, Smim48, Socs3,
Spry1, Tapbp, Tcim, Tek, Tenm4, Tgfbr3, Tgm2, Thbs3, Tmem255a, Tmem51, Tmem88, Tnfaip6, Tnxb, Traf3ip3, Trib1, Ttyh1, Txndc16, Usp2, Vstm4, Vtn, Vwa1, Zbtb4
